Organism: Homo sapiens
Source: Harmonizome dataset LINCS L1000 CMAP CRISPR Knockout Consensus Signatures
Set type: gene perturbation
Association: gene-gene associations by differential expression of gene A following perturbation of gene B
Measurement: gene expression by L1000 assay

Increased expression (250):
RPS4Y1, EIF1AY, KDM5D, AQP3, SLC4A4, LXN, POSTN, FAM171A1, SCGB1A1, PRR7, ABCC4, ANOS1, LTF, CSTA, FGFR3, CRYM, CYP1B1, TFPI, DRC9, CDH1, KCNJ16, DDX3Y, ERLIN2, FCGBP, BAMBI,
CASP10, AQP1, GALC, CETN2, SNAP25, NQO1, CSGALNACT1, EAPP, MAOA, WFDC1, BEX1, NTS, SLC15A2, PIR, LGALS13, LAMP3, SELENOW, NETO2, NPR3, CDH6, TNFSF10, MGP, MSMB, GJA1, NME4,
NME5, GNPTAB, JAG1, PPP1R3C, ASH2L, PLPP3, AMD1, CPA3, ASCL1, LRP4, CLCN3, TOR1AIP1, WWOX, NIBAN1, PRAME, TMEM231, CHRDL1, TBX2, AKR1C3, ABCG2, SAT1, MMP12, MAD2L1, PTGER4, SVIL,
MRTFB, SCD5, FZD1, SLC22A5, PLPBP, SUB1, RCAN1, MDFIC, TBC1D31, IDH1, HEY1, KLK3, DAPK1, LSM1, CDKN1B, NTRK2, KRT13, SELENBP1, IKBKE, SLC22A4, USP9Y, AK4, KBTBD11, NKX3-1, NRGN,
CCDC81, SRGN, OLFM1, SRBD1, MLEC, NIPSNAP2, BBOX1, KCNJ15, ADAMTS1, ABCA3, ME2, METTL9, LPAR6, MACIR, CXCL14, SFTPA2, CXADR, TARBP1, WFDC2, TSPYL5, VWF, UNC119B, LIMCH1, EFEMP1, GPD1L,
PRKD3, SATB2, PRUNE2, TASP1, CTNNAL1, GCA, LRP2, PARM1, HS2ST1, VIM, SMARCA2, AQP4, SMS, HPGD, SLC17A3, IQCK, PIGB, NDNF, CCNG1, AP3M2, SPA17, FABP7, ANP32E, PELI2, CA4,
LMO3, KLK2, IGFBP5, NELL1, HSPB8, MYH11, EFHC2, LY75, NUCKS1, RGS10, GRIA1, SLC2A3, TCTN2, SPINT2, CCP110, KRT5, DHDDS, BLM, FOXC1, NOTCH3, TMPRSS2, ASF1A, CMPK1, CHPT1, LGMN,
STK38L, R3HDM1, ADI1, DCUN1D4, WIF1, HLTF, TSNAX, APOO, GIMAP6, IFT57, SLC14A1, CMAHP, GLUD1, S100A7, HAT1, TOMM20, LDB2, GNAQ, FABP5, CHEK2, COPS4, DMD, CHKB, FZD6, LMNB1,
UQCRC2, HPGDS, IFT52, MALL, CD96, WEE1, SORD, SLC25A14, LTBP1, JAG2, TAL1, MYCL, PRCP, CLNS1A, YWHAH, PITPNC1, KAT7, TMEM168, LAPTM4B, SALL2, SORBS2, GBA3, PARVB, ZNF552, DMBT1,
NDFIP1, SAXO6, SLC27A2, LGR5, NEDD9, IFT38, APOBEC3G, GUCY2C, CA12, RRAS2, MLF1, ADCY2, MYB, SPARCL1, SPON1, SINHCAF, NID2, SLCO2A1, CLCA4, VWA5A, PACSIN3, DZANK1, MCM10, A2M, GATA2

Decreased expression (250):
XIC, STK10, SCG5, GUSBP3, S100P, SGCE, G0S2, SPINK1, PEG10, SCGB1D2, RARRES2, CD14, NEAT1, ALB, H1-0, CHI3L1, BLNK, MMP2, VNN1, SCGB2A2, NPIPB3, COL6A2, HAL, NFATC3, SERPINA1,
ANO1, LOXL2, TPBG, KRT23, SLC38A1, UGT2B4, AADAC, FADS3, ECM1, MGLL, PDZD2, PLAAT3, FIS1, KLK10, PDLIM5, AMOTL2, CDC20, ZNF91, ISG15, SPON2, FOXO1, ATP8B1, PLAU, IGHMBP2, KLF5,
CLIP2, FILIP1L, DHRS2, DUSP6, RTN2, GBA1LP, AZGP1, LAMB3, CEL, CDA, JMJD6, CPE, CILP, GREM1, GBP2, CRP, HSD17B2, SNAI2, FGL1, C4BPB, BANP, COMP, MRPS16, TM4SF4, HAUS2,
PRDX2, SCGB2A1, LAMC2, CCNA2, ESR1, ISLR, CD40, ZNF160, HOXB6, IL32, MUC16, C4BPA, LSP1, TRIB3, SLCO4A1, POLDIP2, TSPAN5, MBL2, POLR2J, RBM5, CDO1, SNX7, THBS4, CCL20, PDGFC,
IFRD2, CTSK, PPP1R14B, CARD10, GNLY, MMP9, SLC12A2, PILRB, KLF6, PLXNB2, TWIST1, PLEKHM1, IL18, PLK2, STIP1, SH3BGRL3, PEG3, VPS72, RBM26, H2BC12, CTSD, UPP1, SMAD3, H2BC5, PXDN,
TNFRSF12A, RFTN1, ITSN2, AQP9, FST, CHIC2, GOLGA8A, ZSWIM8, HSPA6, THBS2, TTR, SERPINB5, NCF2, OSBPL2, SAMD4A, ACADVL, LRIG1, CPB2, SERPINA5, TNFAIP2, DNAJA1, MYRF, TENT4A, CYP2C8, COL6A1,
ZNF721, MCM7, TNFRSF10B, FBN1, ABCG1, MST1R, TMEM176B, FCGR3B, AREG, PNN, RAP1GAP2, VNN2, AKAP8L, PRPF3, ITIH1, SLC20A1, HTR2B, ABHD6, IFI27, ACD, CTDSPL, FKBP11, PPP1CA, PSMA7, TFR2,
ORM1, ASPN, MFAP5, LAMB1, LAT2, GPR87, CCL4, HMOX1, THY1, CDV3, IGF1, TPD52L2, ALAS1, CTSA, AUP1, PACSIN2, LPIN1, ALDH3B2, SERF2, KLK5, SETD5, ACSL1, FBXW12, SULT2A1, C9,
GAS2, CHAC1, CLEC11A, ABCB4, UGT8, PHLDA1, EEF1A2, TRMT112, AMBP, RGS16, GADD45A, ALOX15B, ARG1, ZBTB20, RPL10, PHC2, NXF1, TFPI2, MCOLN1, PAWR, EXT1, MAP7D1, VPS37B, BSG, DPT,
ARGLU1, IER5, SLC43A3, VPREB3, TNS3, TMPRSS4, TLE1, TSC22D2, COL10A1, PRR11, NFKBIE, ANKRD11, PAX5, DDIT3, TSPAN15, NDUFAF3, P4HTM, CUX1, MPRIP, UBA1, FKBP2, AGR2, SOD2, WBP4, DNAJB6

Gene list: DAGLB
diacylglycerol lipase, beta.  (NCBI Entrez Gene Database, 221955)
Link: https://ncbi.nlm.nih.gov/gene/221955
